Organism: Rattus norvegicus
Source: Enrichr library DrugMatrix
Set type: genes differentially expressed in rat or human cells and tissues after a compound
Resource: https://ntp.niehs.nih.gov/drugmatrix/

Up-regulated or higher (314):
Abcb10, Abtb1, Acaa2, Acsl4, Actl6a, Acyp1, Adgre5, Adprs, Akr1a1, Alas2, Alox15, Amfr, Anp32a, Anp32e, Anxa1, Ap1s2, Ap5m1, Arf5, Arl5c, Arl8b, Atp1b3, Atp6v1a, Atp6v1h, Bap1, Baz1b,
Bcas2, Bloc1s2, Bnip3l, Bola1, Bpgm, Bri3, Brpf1, Bst1, Btf3, C1h11orf98, C1qc, Ca2, Calm3, Cbx5, Ccna2, Ccni, Cd37, Cd74, Cda, Cdc42, Cdc45, Cdca8, Cdr2, Cggbp1, Chd4,
Churc1, Cib1, Cipc, Cks1b, Clk3, Cmtm7, Cndp1, Cnot10, Cnot8, Cnot9, Cnppd1, Coa5, Cog2, Commd8, Copb2, Copz1, Creg1, Creld2, Cs, Cse1l, Ctbp1, Cxxc5, Cyb5a, Ddx54, Dennd5a,
Dgat2, Dhrs11, Dnajc9, Dnase1l3, Dusp7, Eef2, Eif2s1, Eif3g, Eif4e2, Emc10, Etf1, Exosc7, Fam117a, Fbl, Fbxo7, Fbxw11, Fcna, Fcnb, Fech, Fen1, Fn3k, Fth1, Gadd45a, Gadd45gip1, Galnt2,
Gapvd1, Gars1, Gda, Gga3, Glmp, Gpnmb, Grk2, Grpel1, Gtf3c1, Gypc, Haus4, Hbs1l, Hdac1, Hipk1, Hmgn1, Hmox1, Hp, Hprt1, Hspa5, Hspa8, Hspe1, Ifrd2, Immt, Ints14, Isca1,
Kctd1, Kdelr1, Kel, Kifc1, Klf6, Pnp, Kntc1, Larp7, Lcp1, Ldhal1, Lgals3, Limd2, LOC100912041, LOC120102456, LOC366772, LOC685548, Lsm12, Lsp1, Lyar, Lyl1, Lypla2, Maf1, Marchf6, Mbd3, Mdh2,
Med25, Memo1, Mfn2, Micos10, Mier1, Mkrn1, Mmp9, Mob2, Mpp1, Mrfap1, Mrpl11, Mrpl28, Mrpl43, Mrps12, Mrps16, Mrps23, Msrb1, Mtch2, Mthfd1l, Mthfd2, Mybl2, Nap1l4, Ncln, Ndufa5, Ndufb11,
Ndufs7, Ndufv2, Nedd4l, Nfe2, Nkg7, Npc2, Nploc4, Npm1, Nucks1, Nudt16l1, Nudt21, Nxt1, Oas1k, Parl, Pcbp1, Pfdn5, Pgk1, Pgls, Pglyrp1, Phospho1, Pip4k2a, Pitpnb, Pkib, Plac8, Plcl2,
Polr2c, Polr2i, Ppa1, Ppie, Ppp1cb, Ppp1r13b, Ppp1r18, Prg2, Prpf3, Prps1, Psma1, Psma5, Psmc2, Psmc4, Psmd3, Psme2, Puf60, Rab11a, Rassf5, Rbm22, RBMXRT, Rcor1, Rd3l, Rexo2, Rfc3,
RGD1563521, Rhog, Rmnd5a, Rnasel, Rnf10, Rnf5, Rnmt, Rnps1, Rpia, Rpl10, Rpl12, Rps11, Rps15, Rps19, Rps6, Rraga, Rsad2, Rtl8a, S100a9, Samm50, Sdf2l1, Sdf4, Sec11a, Sec22b, Sec23b,
Selenow, Sf3b2, Sft2d1, Shisa5, Sirt7, Sit1, Slc48a1, Snrnp27, Snx3, Snx5, Spc24, Srm, Srrm2, Srsf5, Ssna1, Ssr2, Ssx2ip, Stat3, Stmp1, Supt16h, Taf4, Taldo1, Tarbp2, Tardbp, Tcp1,
Tfrc, Timm13, Tjap1, Tmcc2, Tmem134, Tmem14c, Tmpo, Tomm22, Tprg1l, Trim27, Trim28, Trir, Tsc22d4, Tspan8, Ttc1, Tuba1b, Tubb4b, Tubb5, Txn1, Txnip, Tyrobp, Uba2, Ube2b, Ube2v2, Ube2z,
Ubl4a, Ubqln4, Ubr4, Urah, Use1, Usp5, Vac14, Vsir, Wbp2, Wdfy1, Ybx3, Zc3hc1, Zfp36l2, Zfp414

Down-regulated or lower (286):
Acp5, Acta2, Adam10, Adora3, Akap17a, Alad, Anapc2, Ap2m1, Araf, Arhgap45, Arhgef3, Arid2, Arl4a, Arpc1a, Arpc1b, Arrb2, Atg12, Atp1a3, Atp5f1a, Atp5mc2, Atp5mc3, Atp5pb, Atp5po, B3GNT1, Baat,
Bach1, Banf1, Bcap31, C17h6orf62-ps1, C20h6orf136, Calm2, Casp2, Cavin2, Cbln2, Ccl6, Ccng1, Ccr5, Cd36, Cd48, Cd53, Cd63, Cdc25b, Cenpt, Cep85, Cfap141, Cfl1, Chst10, Clk4, Clns1a, Clu,
Cma1, Cnn2, Col10a1, Col1a1, Col6a3, Col9a2, Cops4, Cotl1, Cox5a, Cox7b, Cr1l, Ctcf, Ctla2a, Cxcl12, Dapk1, Ddx27, Dek, Dennd4b, Dot1l, Dpf1, Dstn, Dus1l, Dusp2, Dynll1, Eef1b2,
Eef1g, Eif3a, Eif4e, Emc3, Emc6, Esam, F5, Faap24, Fam111a, Fam120a, Fancd2, Fbxo11, Fcgrt, Fermt3, Fgl2, Fhl1, Flna, Fnbp4, Fzd5, Ggh, Ghdc, Git2, Gldc, Glod5, Gmfg,
Gp5, Gpc1, Gpx3, Grn, Gss, Gsta2, Gstp1, Gtf2b, Gtpbp2, Habp4, Hal, Hand1, Hemgn, Hk1, Hmga2, Hmgn3, Hnrnpf, Hnrnpm, Hrg, Hsbp1, Ibsp, Igfbp5, Il16, Inhbe, Ints13,
Ip6k1, Irf9, Isca2, Itpa, Katnbl1, Kcna2, Kcnn4, Kdelr2, Kmt2b, Kmt5c, Lamp1, Lamtor1, Lat, Lbr, Lcn2, Lcp2, Ldha, Lgalsl, Lig1, Lig4, Lrba, Lrg1, Luc7l2, Lyz2, Mag,
Map2k5, Map3k12, Map4k2, Map4k3, Marf1, Mat2b, Mcm3ap, Mif, Mknk1, Mmp14, Mmp2, Mob1a, Mon1b, Mrps5, Mtarc2, Ncoa3, Ndufa3, Ndufb8, Nedd4, Nin, Nlgn2, Nop53, Nptxr, Npy, Orm1,
P2rx1, Pabir1, Pacc1, Pcna, Pcolce, Pcsk7, Pcyt1a, Pdia3, Pdlim1, Pecr, Pgam1, Pgap6, Pip5k1c, Pklr, Pla1a, Pld2, Popdc2, Ppif, Ppp1cc, Ppp4r3a, Prdx2, Prph, Prr14, Psma2, Psme4,
Ptp4a3, Ptpn11, Ptpn18, Pts, Rab11b, Rab29, Rack1, Rai14, Raly, Rasa3, Rasgrp2, Rb1, Rbbp7, Rbm8a, Rbpms2, Rfc1, RGD1561181, Rgs19, Rheb, Rhoc, Rpl10a, Rpl23, Rpl29, Rpl32, Rpl39,
Rpl6, Rps10, Rps17, Rps3a, Rps8, Rrp7a, Scn4a, Sdcbp, Selenop, Selp, Septin5, Serpini2, Sert1, Skap2, Slc16a1, Slc25a3, Slc4a1, Slc6a18, Slk, Slpi, Smad5, Snrpel1, Sp140, Sparc, Spp1,
Sptbn1, Src, Srrm1, Srsf11, St3gal5, Stk38, Swi5, Syvn1, Tacr1, Tap1, Tbca, Thada, Tln1, Tmem50a, Tnc, Tnf, Tnfsf12, Tor1b, Tpm2, Tpm4, Tpt1, Trak2, Ttyh3, Tusc3, Ucp2,
Unc119, Usp33, Usp7, Vdac3, Vps51, Vwf, Xpo1, Ybx1, Ywhag, Ywhah, Zc4h2

Set: Allyl Alcohol-16 mg/kg in Saline-Rat-Bone marrow-0.25d
